Gene list: Gallic acid_H4
Species: Homo sapiens
Database: Harmonizome dataset Tahoe Therapeutics Tahoe 100M Perturbation Atlas
Description: Gallic acid perturbation in H4 cell line (Tahoe Therapeutics)
Set type: drug perturbation
Association: gene-drug perturbation associations by differential expression of gene following drug perturbation
Measurement: gene expression by RNA-seq

Increased expression (100):
COL6A3, AKAP12, ENO1, PLOD2, MAP4K4, TOP2A, PPFIBP1, POTEF, NAV2, NFE2L1, SERPINE1, MKI67, MSN, UCHL1, LDHA, B2M, RPL3, PKM, BNIP3, HSP90AB1, ENO2, CENPF, P4HB, APLP2, SMAD3,
COL5A1, TPM3, EIF4G2, MYH9, PABPC1, EEF2, PCBP2, WWTR1, UACA, HNRNPA1, TXNIP, MAP1B, YBX1, ANKRD28, FAM219A, VEGFA, IGF2BP3, ZNF638, ZBTB38, PTPRD, AHNAK, YWHAG, ANLN, AXL, IFIT2,
DNAJC5, MCL1, SYNE2, CKAP5, METTL15, CALR, SPRED1, ASPM, NIBAN2, HYOU1, NR3C1, DDX60, SFPQ, DGKD, MYO10, FAT1, MYL6, DNMBP, TLN1, LAMB1, TNIP1, ANXA2, TIMP1, IQGAP3, APP,
PRKAR1A, DDX39B, EIF4B, GRAMD1B, PDIA6, PTPN1, SLC2A3, ITGA2, CRIM1, TEAD1, SET, FTH1, PHC3, XRCC5, FOSL1, CDC27, AP2M1, VEGFC, DST, KIF4A, SLC2A1, CHD1L, ABCA1, SEPTIN7, GIGYF2

Decreased expression (100):
- HSPA5 (heat shock protein family A (Hsp70) member 5)
- NALF1 (NALCN channel auxiliary factor 1)
- GAPDH (glyceraldehyde-3-phosphate dehydrogenase)
- KCNMA1 (potassium calcium-activated channel subfamily M alpha 1)
- SEMA5A (semaphorin 5A)
- TMSB10 (thymosin beta 10)
- CXCL8 (C-X-C motif chemokine ligand 8)
- TPT1 (tumor protein, translationally-controlled 1)
- RABGEF1 (RAB guanine nucleotide exchange factor 1)
- EXT1 (exostosin glycosyltransferase 1)
- NDRG1 (N-myc downstream regulated 1)
- VCL (vinculin)
- PDE4D (phosphodiesterase 4D)
- ASPH (aspartate beta-hydroxylase)
- SDK1 (sidekick cell adhesion molecule 1)
- IQCJ-SCHIP1 (IQCJ-SCHIP1 readthrough)
- GFPT1 (glutamine--fructose-6-phosphate transaminase 1)
- PTGS2 (prostaglandin-endoperoxide synthase 2)
- CALD1 (caldesmon 1)
- GARS1 (glycyl-tRNA synthetase 1)
- RPL35A (ribosomal protein L35a)
- GNB1 (G protein subunit beta 1)
- HSP90B1 (heat shock protein 90 beta family member 1)
- IGFBP5 (insulin like growth factor binding protein 5)
- CADM1 (cell adhesion molecule 1)
- IGF2 (insulin like growth factor 2)
- RPS24 (ribosomal protein S24)
- LMAN1 (lectin, mannose binding 1)
- STC1 (stanniocalcin 1)
- CDK13 (cyclin dependent kinase 13)
- RAB1A (RAB1A, member RAS oncogene family)
- FNDC3B (fibronectin type III domain containing 3B)
- LPP (LIM domain containing preferred translocation partner in lipoma)
- ZC3HAV1 (zinc finger CCCH-type containing, antiviral 1)
- WSB1 (WD repeat and SOCS box containing 1)
- EGFR (epidermal growth factor receptor)
- BRIP1 (BRCA1 interacting DNA helicase 1)
- CANX (calnexin)
- LRRC49 (leucine rich repeat containing 49)
- RPL34 (ribosomal protein L34)
- GRB10 (growth factor receptor bound protein 10)
- CCND1 (cyclin D1)
- TNNC1 (troponin C1, slow skeletal and cardiac type)
- FTL (ferritin light chain)
- GNAS (GNAS complex locus)
- ZNF804A (zinc finger protein 804A)
- TMEM263 (transmembrane protein 263)
- BACE2 (beta-secretase 2)
- LOX (lysyl oxidase)
- TPM4 (tropomyosin 4)
- HLA-B (major histocompatibility complex, class I, B)
- ANTXR2 (ANTXR cell adhesion molecule 2)
- RBMS3 (RNA binding motif single stranded interacting protein 3)
- HIP1 (huntingtin interacting protein 1)
- RRBP1 (ribosome binding protein 1)
- S100A6 (S100 calcium binding protein A6)
- IARS1 (isoleucyl-tRNA synthetase 1)
- SOX5 (SRY-box transcription factor 5)
- FNIP1 (folliculin interacting protein 1)
- ZSWIM6 (zinc finger SWIM-type containing 6)
- S100A10 (S100 calcium binding protein A10)
- FBXO11 (F-box protein 11)
- ZBTB20 (zinc finger and BTB domain containing 20)
- CHCHD2 (coiled-coil-helix-coiled-coil-helix domain containing 2)
- AK1 (adenylate kinase 1)
- TRA2A (transformer 2 alpha homolog)
- TRIO (trio Rho guanine nucleotide exchange factor)
- HYCC1 (hyccin PI4KA lipid kinase complex subunit 1)
- INTS6 (integrator complex subunit 6)
- CAVIN1 (caveolae associated protein 1)
- SEMA3A (semaphorin 3A)
- DTNA (dystrobrevin alpha)
- HNRNPA2B1 (heterogeneous nuclear ribonucleoprotein A2/B1)
- NAALADL2 (N-acetylated alpha-linked acidic dipeptidase like 2)
- ZCCHC7 (zinc finger CCHC-type containing 7)
- VIM (vimentin)
- RPS6 (ribosomal protein S6)
- RTN4 (reticulon 4)
- HLA-C (major histocompatibility complex, class I, C)
- ADARB1 (adenosine deaminase RNA specific B1)
- RAB7A (RAB7A, member RAS oncogene family)
- RPL19 (ribosomal protein L19)
- RAB2A (RAB2A, member RAS oncogene family)
- AP3B1 (adaptor related protein complex 3 subunit beta 1)
- TTC3 (tetratricopeptide repeat domain 3)
- GOLGB1 (golgin B1)
- TPTE (transmembrane phosphatase with tensin homology)
- MYSM1 (Myb like, SWIRM and MPN domains 1)
- TMED3 (transmembrane p24 trafficking protein 3)
- GPR173 (G protein-coupled receptor 173)
- MAP4 (microtubule associated protein 4)
- IGFBP3 (insulin like growth factor binding protein 3)
- SUPT3H (SPT3 homolog, SAGA and STAGA complex component)
- IER3 (immediate early response 3)
- CREB5 (cAMP responsive element binding protein 5)
- PTMA (prothymosin alpha)
- HM13 (histocompatibility minor 13)
- SEC31A (SEC31 homolog A, COPII component)
- BBS9 (Bardet-Biedl syndrome 9)
- CNOT2 (CCR4-NOT transcription complex subunit 2)
